Organism: Homo sapiens
Source: Harmonizome dataset CMAP Signatures of Differentially Expressed Genes for Small Molecules
Set type: small molecule perturbation
Association: gene-small molecule associations by differential expression of gene following small molecule perturbation
Measurement: gene expression by microarray

Increased expression (99):
AK1 ALX3 ASAP3 BATF3 BCKDHA CA14 CASP10 CASR CD83 CHAC1 CIITA CNPPD1 CORO1B CYP2A6 DGCR11 DHRS9 DNAJB9 DUSP7 DYRK2 ELF3 EVPL FBXL18 FGFR1 FKBP8 GABBR1
GALR3 GDPD5 GLP1R GNAQ GPR107 HERPUD1 HMOX1 HR HSP90B1 HSPA5 HTR4 IGF1 IGKV1D-13 IKZF1 IL1RN INE1 ITIH2 KLF6 KNOP1 LEFTY1 LLGL1 LRP6 LTB4R MBNL2 MED31
MLXIPL MYO15B NABP2 NCKIPSD NFKBIL1 NOL6 NOTCH3 PADI4 PBXIP1 PC PCGF1 PDCD4 PER1 PER3 PIDD1 PKD2L1 PLA2G5 PLD3 PLEKHO2 PLIN2 RAB11B RNASEH2B RNGTT RPL13P5 RPLP2
RPS6KA6 SEMA3G SERPINB3 SIT1 SKIC8 SLC16A3 SLC29A3 SLC5A2 SLC7A11 SMYD5 SPAG4 SPRR1B SQSTM1 SRSF1 STAT5A STC2 SURF2 TRA TRAC YPEL1 ZFHX3 ZGPAT ZNF219 ZZEF1

Decreased expression (99):
A4GNT, ADAMTS3, ADGRB2, AHSP, ANAPC10, ANAPC2, ANKRA2, ATP1B2, AXIN1, BAHCC1, BRME1, C10orf88, CA6, CD2AP, CD79A, CHRNB2, CLDN17, CLDND1, CNPY3, CNTN1, CTRC, DBNDD1, DNAJC24, DNASE1L3, EFNB3,
ELAVL2, EN2, ERCC2, EVX1, F13A1, FKBP10, FRMD1, GATA6, GATC, GBX2, GNA14, GPR21, GPR87, GYPC, H2AC13, HAAO, HDAC5, HP1BP3, IL36RN, INCENP, JCAD, KCNJ14, KIF23, KIF3B, KLHL26,
LMTK1, LUZP1, LYPD3, MAGEC1, MAL, MAMLD1, MICB, MRTFB, MYO1A, NAP1L2, NARS2, NID2, NMD3, NMI, NNAT, PAIP2B, PAK1IP1, PCDHA5, PLBD1, POLD1, PPIP5K1, PRF1, PRLH, PRMT3, PTX3,
PUS7L, RAP1A, RGS17, RIN2, RPRM, SERPINH1, SNAPC4, SNRNP35, STARD5, TBXT, TIPARP, TOMM22, TPSG1, TRAF6, TRAPPC12, TRHDE, TRIM58, TYW2, UNC119B, VASH2, WNT5A, ZBTB22, ZNF23, ZNF668

Set: butein-582
